Set: cyclopentolate-3555
Species: Homo sapiens
Database: Harmonizome dataset CMAP Signatures of Differentially Expressed Genes for Small Molecules
Set type: small molecule perturbation
Association: gene-small molecule associations by differential expression of gene following small molecule perturbation
Measurement: gene expression by microarray

Increased expression (100):
MBD2, DENND3, SSTR5, CTNNA2, RUNX1, TMEFF1, CTSF, TMCC2, MXRA5, CSF1R, ACSL5, SPAG6, MFAP5, IL11, CLDN18, COA1, EFNA5, ZNF444, DEFB126, WDR55, ACP3, CDH9, HCG4, ATN1, UBQLN4,
SPON2, RPS28, GRM2, LOC284244, COL14A1, FOLH1, ERCC2, SLIT2, AIM2, ZNF280A, NFIB, LARP7, HOXC5, KIAA0485, SLC6A6, CR1, CST4, GLDC, BGN, PARP3, CES3, TAAR3P, ATXN2L, TREM1, LEF1,
UPK3A, TM4SF5, CD300A, OVOL1, TNS2, VPS9D1, CCN3, RND1, EHD2, C10orf95, RASGRF1, NPR3, ATP1A3, DYNC1LI2, MASP2, VIPR1, KMT2A, WDTC1, VDR, COL5A1, PALM, DNAH9, MRAS, GDF9, WDR59,
NDUFB7, ADAMTS8, SLC24A1, APOBEC2, LMAN1, FUT6, FGF18, HTR4, APBA2, TSC22D4, SPOCK3, DLG4, AQP7, EFNA3, TNFAIP3, C3, LOC57399, RGS12, GLIPR1, ELAPOR1, SLC16A5, SIGLEC6, WFDC2, FBXO4, TSHR

Decreased expression (99):
ANKRD36 ARAF B3GALT4 BAHCC1 BCL9 BTD CASD1 CASP3 CBX4 CCNJ CDK5RAP2 CLDN9 CLK1 CSTA CTDSP1 DCAF17 DNMT3A DYNC2H1 EEF1AKMT3 ELOVL4 EMSY EVPL FBXL15 FBXL2 FKBP5
FPGS GALNT14 GNB1L HSPA1L IRF6 JMJD4 KCNK15 KDM7A KLHL25 KLK5 LCP1 LGMN LIN37 LINC00597 LRFN3 MAGEA6 MAP1S MAP3K2 MED24 MEFV MTERF4 MTHFSD MUL1 MYO1F NEK11
NOL12 NUP62CL OLFML2A ORC1 OTUD3 PCDHB8 PCYT2 PIGZ PIK3R2 PLA2G15 PLEKHO1 PRRG4 PTPRE PYCR3 RAB33B RAB5B RASAL1 RGS19 RNF2 ROBO1 RPRM SCAMP5 SIRT6 SLC12A7 SMCO4
SYCP2 TET3 TFAP4 THBS3 TNKS2 TRPC4AP TUBA3C UAP1L1 USB1 VASH1 VWA1 WDR4 XYLT2 ZDHHC14 ZNF205 ZNF219 ZNF227 ZNF254 ZNF322P1 ZNF324 ZNF696 ZNF747 ZNF768 ZSCAN26
